# Ticlopidine-223 mg/kg in CMC-Rat-Liver-5d

Organism: Rattus norvegicus
Source: Enrichr library DrugMatrix
Set type: genes differentially expressed in rat or human cells and tissues after a compound
Resource: https://ntp.niehs.nih.gov/drugmatrix/

Up-regulated or higher (280):
Adi1, Macrod1, C9, Clic2, Prdx1, Hadh, Emc3, Hoga1, Cdv3l1, Wbp2, Plec, Stat2, Rbbp7, Grhpr, Hpn, Mrpl9, Hsd17b2, Apoa2, Gdf15, Rnd2, Naxe, Eif2s1, Ddc, Cops4, Med25,
Copz1, C5h1orf50, Arap1, Psma4, Fads1, Selenof, Slc48a1, Anapc5, Sod2, Cpne3, Sdhb, Atp5f1d, Psmb3, Mrpl11, Abhd14b, Haao, Grpel1, Vtn, Rps11, Pfkfb1, Pgrmc1, Dmgdh, Tmem176a, Dcxr, Tmem205,
Dis3l, Slc10a1, Dnmbp, Clu, Inmt, Gstt1, Bsg, Lamp1, Ak3, Abcc6, Stmp1, Thnsl2, Gamt, Abcb11, Ptger3, Npepl1, Kdelr1, Akr1a1, C13h1orf115, Dhrs3, Rps6, Mrpl43, Maob, Timm13, Cavin3,
Acaa1b, Ndufa10l1, Txn1, Ip6k1, Comt, Foxa2, Usp18, Apoa5, Sds, Abcc3, Fmo1, Ethe1, Akr7a3, UGT1A6, Fbxw5, Gstt3, Acads, Ccs, Hprt1, Naxd, Sec11a, Cyp2c6, Ugdh, Bckdhb, Pyroxd2,
Cnpy3, Ube2b, Tpsb2, Etf1, Ndufa5, Cul3, Selenop, Txndc15, Pold4, Mtarc1, Cyp3a23-3a1, Pkp4, Serpina10, Glyatl2, Adh4, Enpp2, Cyp2e1, Tcea3, Psmb7, Cyp3a18, Diaph1, Atp5pb, Cdh17, Churc1, Prdx2,
Mmp15, Rex1bd, Ctsf, Larp4b, Mst1, Erlin1, Lamtor2, Ugt2b15, Rps19, Cpt1a, Trappc6a, Arhgef19, Tspan12, Pigr, Ugp2, Pccb, Mtarc2, Ankrd46, Abcb6, RGD1564906, Stap2, Mrpl17, Gstm1, Gsta3, Azgp1, Atp5mc3,
Xylb, Creg1, Stbd1, Cxxc5, Oxa1l, Tst, Dpys, Akap8l, Ephx1, Nit1, Copb2, Zeb1, Psme1, Cp, Rps15, Acsl4, Stard10, Nrbp2, Ubl4a, LOC679725, Gars1, Eif4ebp1, Mrps23, Cldn3, Hcfc1r1,
Rmnd5a, Jade1, Prkd3, Vdac2, Cyp2f4, Selenow, Cd14, Dnpep, Coa5, Sf3b2, Mgat4b, Atp9b, Eif3g, Hacl1, Cpn1, Slc22a18, Pon1, Slc37a4, Selenbp1, Aox1, Upb1, Trim28, Serping1, Bri3, Guk1,
Khk, Epcam, Use1, Gstp1, Pitpnb, Gmppa, Sft2d2, Rab29, Ftcd, Slc38a4, Rpl10, Hsd3b7, Psma6, Dhrs1, Pmpca, Reep6, Stt3b, Pgap2, Mpnd, Scamp4, Rpsa, Myh9, P4hb, Nme3, Klf9,
Cyb5a, Rpl10a, Exosc5, Lrp1, Apoa1, Eef2, Slco2b1, Cyp2a2, Cpq, Mrpl16, Plbd2, Rnls, Gne, Ahcy, Abtb1, Rps10, Lias, Pbld1, Gjb1, Uxt, Serpina3m, Acox2, Cidea, Slc25a10, Yipf1,
Tbce, Cops9, Cyp51, Fth1, Oaf, St3gal6, Furin, Fmo5, Zfyve21, C3, Plpp3, Slc22a1, Rab11a, Orm1, Klkb1, Ldhd, Echs1, Gsta2, Cd302, Prodh2, Wbp1l, Hp, Ptgr1, Btbd2, Gclm,
Col18a1, Emc10, Abcc2, Decr1

Down-regulated or lower (320):
Aadat, Abhd2, Abhd8, Abi1, Abtb2, Acaa2, Acadl, Acly, Acox1, Acp2, Acsl1, Acss2, Acta2, Adamts1, Adh1c, Adora3, Adtrp, Auh, Agpat2, Akap4, Akr1c14, Alad, Alb, Aldh3a2, Amacr,
Ankrd13c, Apoc1, Arf4, Asic3, Tat, Atf3, Atp1b1, Atp5mf, Avpr1a, Baat, Banf1, Bmal1, Btf3, Btg2, Bzw1, C10h5orf15, C1qa, C1qb, C1qc, C4bpb, Ca3, Canx, Capn15, Cbs, Ccdc80,
Ccl6, Cd74, Cdc42, Cdkn1a, Cdo1, Cept1, Ces1c, CES5, Chka, Chpt1, Cisd1, Clpx, Cltc, Cox5a, Cox7b, Crat, Creld2, Crem, Crot, Csrp1, Cth, Cxcl12, Cycs, Cyp1a2, Cyp2c11,
Cyp2c22, Cyp4f6, Cyp7a1, Dapk1, Depp1, Dgat2, Dlc1, Dnase1l3, Dpyd, Dstn, Dusp2, Ece1, Eef1b2, Ehhadh, Eif4a1, Eln, Enpep, Enpp3, Ephx2, Erp29, Esd, Etfb, Etnk1, F10, Faap24,
Fabp1, Fabp7, Fasn, Fbp1, Fcna, Fetub, Fgb, Flna, Fos, G0s2, G6pc1, Gabarap, Gadd45a, Gbe1, Gchfr, Gck, Gckr, Gfm1, Ghdc, Gk, Glod5, Glul, Gnmt, Gnpnat1, H1f0,
Hacd2, Hadhb, Hal, Hao2, Havcr1, Hmga2, Hsd17b12, Hsd17b6, Hspa5, Hspa8, Hspe1, Ibsp, Icam1, Id2, Ier2, Igfbp3, Inhbe, Insig2, Isca2, Itih3, Itih4, Itm2c, Jchain, Jun, Kcna2,
Kdelr2, Klf6, Kynu, Lage3, Lamp2, Lcat, Ldha, Ldhal1, Lgalsl, Lipc, LOC120101643, LOC120102456, LOC366772, LOC685548, Ltbp4, Luc7l2, Mag, Manf, Map2k5, Mat1a, Mbl1, Mdh2, Med1, Mfsd2a, Mgat3,
Mgst1, Mmp2, Mpc1, Mrps5, Mvd, Ndufa3, Ndufb7, Nfe2l2, Nlgn2, Notch2, Nptxr, Nr1h4, Nrep, Nsdhl, Nudt4, Osgin1, Pacc1, Pah, Parp16, Pcbp1, Pck1, Pdia3, Pdia4, Pdia5, Pdk4,
Pecr, Pemt, Perp, Pgap6, Pgk1, Pgrmc2, Phb2, Phlda3, Pkdcc, Pklr, Pmvk, Pnrc1, Pc, Pon2, Popdc2, Ppa1, Ppp1r3c, Ppp2ca, Prodh1, Prph, Psmc2, Psmd12, Pts, Pttg1ip, Puf60,
Rab38, Ran, Rarres2, Rbis, Rbp1, RGD1561181, RGD1563521, RGD1565157, Rida, Rnase4, Rpl23, Rpl29, Rpl32, Rpl6, Rps17, Rps3a, Rps8, RT1-Da, Sar1b, Sc5d, Scn4a, Sdcbp, Sdf2l1, Secisbp2l, Serpina3c,
Serpina3n, Serpind1, Serpini2, Sert1, Shmt2, Sigmar1, Slc16a1, Slc22a7, Slc25a25, Slc34a2, Slc38a2, Slpi, Smad5, Smim14, Smpd1, Snrnp25, Snw1, Sod1, Sparc, Spp2, Srd5a1, Stac3, Stmn1, Sts, Sub1,
Sult1a1, SULT1C1, Sult1e1, Sult2a1, Sumo3, Syvn1, Tacr1, Tagln2, Taldo1, Tarbp2, Tfrc, Tgm2, Tgoln2, Timm10, Timm8a1, Tln2, Tm9sf2, Tmed7, Tmem135, Tmem14c, Tmem150a, Tmem256, Tpt1, Tsc22d1, Tsku,
Tspan31, Ttn, Tubb4b, Txnip, Tyrobp, Uba2, Ubl3, Ubqln1, Uhrf2, Uqcc2, Uqcrc2, Uqcrh, Vdac3, Vegfa, Vim, Vmp1, Vps51, Zfand6, Zfp36, Zfp36l1
